# CRCGN011_HEPG2_24H:D05

Organism: Homo sapiens
Source: Harmonizome dataset Carcinogenome Chemical Perturbation Carcinogenicity Signatures
Set type: small molecule perturbation
Association: gene-small molecule perturbation associations by differential expression of gene following small molecule perturbation
Measurement: gene expression by L1000 assay

n-phenyl-p-phenylenediamine.hcl 2.48 um perturbation at 24 h in HEPG2 (Carcinogenome)

Increased expression (47):
- AMDHD2 (amidohydrolase domain containing 2)
- CBR3 (carbonyl reductase 3)
- CHMP6 (charged multivesicular body protein 6)
- C2CD2 (C2 calcium dependent domain containing 2)
- RPL39L (ribosomal protein L39 like)
- BACE2 (beta-secretase 2)
- PRR15L (proline rich 15 like)
- GNAI1 (G protein subunit alpha i1)
- STIMATE (STIM activating enhancer)
- INPP4B (inositol polyphosphate-4-phosphatase type II B)
- CIAO3 (cytosolic iron-sulfur assembly component 3)
- RRS1 (regulator of ribosome synthesis 1)
- DENND2D (DENN domain containing 2D)
- TIMP2 (TIMP metallopeptidase inhibitor 2)
- ST3GAL5 (ST3 beta-galactoside alpha-2,3-sialyltransferase 5)
- HOXA10 (homeobox A10)
- BTK (Bruton tyrosine kinase)
- PEX11A (peroxisomal biogenesis factor 11 alpha)
- ABHD6 (abhydrolase domain containing 6, acylglycerol lipase)
- SNAP25 (synaptosome associated protein 25)
- ADAT1 (adenosine deaminase tRNA specific 1)
- EPHB2 (EPH receptor B2)
- COL11A1 (collagen type XI alpha 1 chain)
- MEST (mesoderm specific transcript)
- ZNF589 (zinc finger protein 589)
- PRKCH (protein kinase C eta)
- DIPK1A (divergent protein kinase domain 1A)
- CHN1 (chimerin 1)
- SPTAN1 (spectrin alpha, non-erythrocytic 1)
- EPHA3 (EPH receptor A3)
- LOC124908558 (X antigen family member 1-like)
- EDN1 (endothelin 1)
- ETS1 (ETS proto-oncogene 1, transcription factor)
- HOXA11 (homeobox A11)
- SERHL2 (serine hydrolase like 2)
- FARP2 (FERM, ARH/RhoGEF and pleckstrin domain protein 2)
- CASP10 (caspase 10)
- MTERF3 (mitochondrial transcription termination factor 3)
- SCTR (secretin receptor)
- CEP131 (centrosomal protein 131)
- HOXA10-HOXA9 (HOXA10-HOXA9 readthrough)
- STEAP1 (STEAP family member 1)
- TFAP2B (transcription factor AP-2 beta)
- NFATC4 (nuclear factor of activated T cells 4)
- SOX1 (SRY-box transcription factor 1)
- TRAF5 (TNF receptor associated factor 5)
- HMGCL (3-hydroxy-3-methylglutaryl-CoA lyase)

Decreased expression (42):
SLC7A5 CCDC86 MRPS2 ITFG1 LDHD ISOC1 CCNB2 RPS5 ADI1 DNM1L NRIP1 FABP5 YTHDF1 GNAS CAB39 TCTN1 PCNA MAPK13 DNAJC15 OXA1L PPP2R5E LSM5 EPS8L2 PWP1 PPP1R26
RPL39 SUPV3L1 PUM3 TMEM260 BSG CSNK1G3 PAF1 UBA52 C5 DHRS7 LNX1 RABL6 RPL18 BTBD1 RBM15B ZMIZ1 YARS2
